Organism: Homo sapiens
Source: Harmonizome dataset NIBR DRUG-seq U2OS MoA Box Gene Expression Profiles
Set type: drug perturbation
Association: gene-drug perturbation associations by differential expression of gene following drug perturbation
Measurement: gene expression by RNA-seq

Increased expression (1):
GPR12

Set: AC-78-GT35_1uM
Dose=1uM, (2R)-2-amino-2-methyl-4-(6-propoxynaphthalen-2-yl)butan-1-ol targeting S1PR1 (Novartis, 146680902)
Link: https://pubchem.ncbi.nlm.nih.gov/compound/146680902
